Organism: Homo sapiens
Source: Harmonizome dataset Tahoe Therapeutics Tahoe 100M Perturbation Atlas
Set type: drug perturbation
Association: gene-drug perturbation associations by differential expression of gene following drug perturbation
Measurement: gene expression by RNA-seq

Increased expression (100):
- IGFBP3 (insulin like growth factor binding protein 3)
- NRXN3 (neurexin 3)
- TGFBI (transforming growth factor beta induced)
- ELL2 (elongation factor for RNA polymerase II 2)
- TENT5A (terminal nucleotidyltransferase 5A)
- RABGEF1 (RAB guanine nucleotide exchange factor 1)
- TIMP3 (TIMP metallopeptidase inhibitor 3)
- FNIP1 (folliculin interacting protein 1)
- TMEM158 (transmembrane protein 158)
- PSD3 (pleckstrin and Sec7 domain containing 3)
- NAV1 (neuron navigator 1)
- TTC3 (tetratricopeptide repeat domain 3)
- SLC2A1 (solute carrier family 2 member 1)
- FAM13A (family with sequence similarity 13 member A)
- GBE1 (1,4-alpha-glucan branching enzyme 1)
- SEMA5A (semaphorin 5A)
- FTH1 (ferritin heavy chain 1)
- STC1 (stanniocalcin 1)
- ERRFI1 (ERBB receptor feedback inhibitor 1)
- SEC24A (SEC24 homolog A, COPII component)
- PTPN14 (protein tyrosine phosphatase non-receptor type 14)
- RAI14 (retinoic acid induced 14)
- TM4SF1 (transmembrane 4 L six family member 1)
- SBF2 (SET binding factor 2)
- MORF4L2 (mortality factor 4 like 2)
- HOOK2 (hook microtubule tethering protein 2)
- ESYT2 (extended synaptotagmin 2)
- ZBTB20 (zinc finger and BTB domain containing 20)
- MMAB (metabolism of cobalamin associated B)
- BNIP3 (BCL2 interacting protein 3)
- LOXL2 (lysyl oxidase like 2)
- CDH13 (cadherin 13)
- LAMB1 (laminin subunit beta 1)
- MBNL1 (muscleblind like splicing regulator 1)
- NBEAL1 (neurobeachin like 1)
- DLG1 (discs large MAGUK scaffold protein 1)
- IGFBP7 (insulin like growth factor binding protein 7)
- RNF145 (ring finger protein 145)
- GOLGB1 (golgin B1)
- EFNA5 (ephrin A5)
- BBS9 (Bardet-Biedl syndrome 9)
- LPP (LIM domain containing preferred translocation partner in lipoma)
- TMF1 (TATA element modulatory factor 1)
- ZSWIM6 (zinc finger SWIM-type containing 6)
- BDP1 (BDP1 general transcription factor IIIB subunit)
- GLIS3 (GLIS family zinc finger 3)
- MKI67 (marker of proliferation Ki-67)
- BACE2 (beta-secretase 2)
- AP3S1 (adaptor related protein complex 3 subunit sigma 1)
- P4HA1 (prolyl 4-hydroxylase subunit alpha 1)
- FMNL2 (formin like 2)
- SFXN1 (sideroflexin 1)
- KMT2C (lysine methyltransferase 2C)
- PRELID2 (PRELI domain containing 2)
- ZMIZ1 (zinc finger MIZ-type containing 1)
- HERC4 (HECT and RLD domain containing E3 ubiquitin protein ligase 4)
- HMGA2 (high mobility group AT-hook 2)
- TENT2 (terminal nucleotidyltransferase 2)
- RIN2 (Ras and Rab interactor 2)
- OXR1 (oxidation resistance 1)
- COG5 (component of oligomeric golgi complex 5)
- RAB2A (RAB2A, member RAS oncogene family)
- FER (FER tyrosine kinase)
- TRIP12 (thyroid hormone receptor interactor 12)
- JPH2 (junctophilin 2)
- ALK (ALK receptor tyrosine kinase)
- HIP1 (huntingtin interacting protein 1)
- SLC6A8 (solute carrier family 6 member 8)
- AP3B1 (adaptor related protein complex 3 subunit beta 1)
- NBAS (NBAS subunit of NRZ tethering complex)
- OXSR1 (oxidative stress responsive kinase 1)
- PDGFC (platelet derived growth factor C)
- TANK (TRAF family member associated NFKB activator)
- NKTR (natural killer cell triggering receptor)
- ZNF133 (zinc finger protein 133)
- MYOF (myoferlin)
- RSL1D1 (ribosomal L1 domain containing 1)
- NFX1 (nuclear transcription factor, X-box binding 1)
- DPYSL2 (dihydropyrimidinase like 2)
- HSPB1 (heat shock protein family B (small) member 1)
- SERPINE2 (serpin family E member 2)
- KYNU (kynureninase)
- ASAP1 (ArfGAP with SH3 domain, ankyrin repeat and PH domain 1)
- PLEKHA5 (pleckstrin homology domain containing A5)
- CA12 (carbonic anhydrase 12)
- AGPAT4 (1-acylglycerol-3-phosphate O-acyltransferase 4)
- ZNF638 (zinc finger protein 638)
- GOLGA4 (golgin A4)
- ALCAM (activated leukocyte cell adhesion molecule)
- ZMYND8 (zinc finger MYND-type containing 8)
- PFKFB4 (6-phosphofructo-2-kinase/fructose-2,6-biphosphatase 4)
- ITGB3BP (integrin subunit beta 3 binding protein)
- FCHO2 (FCH and mu domain containing endocytic adaptor 2)
- SUCO (SUN domain containing ossification factor)
- PRSS23 (serine protease 23)
- VEGFC (vascular endothelial growth factor C)
- FSCN1 (fascin actin-bundling protein 1)
- ITPR1 (inositol 1,4,5-trisphosphate receptor type 1)
- GNAI2 (G protein subunit alpha i2)
- BIRC6 (baculoviral IAP repeat containing 6)

Decreased expression (100):
TMSB10 GAPDH MT2A VIM FN1 ZC3HAV1 ENO1 GRB10 ANXA5 RPL37A PTMA SPAG9 NAMPT UBC PDIA3 COL1A2 HSPA5 HSP90B1 SERPINE1 TXNIP LDHA POTEF B4GALT5 CCNI COL1A1
RTN4 WAC EEF2 ARID4B NUCKS1 MAP4K4 PPFIBP1 ITGA3 SOS2 CXCL8 PABPC1 WARS1 FNDC3B FEZ2 ITGB1 IL6 FLNA WTAP ACTG1 GNAQ ATRX TPM4 LAMC1 HS2ST1 DDX5
SRPK2 PHLDA1 RPLP1 FLNB HSP90AB1 SPARC PALM2AKAP2 JUN LONP2 TOP1 RIGI P4HB FAM3C ERC2 S100A9 IARS1 RPS27A ZNF207 GANAB TM9SF3 AKT3 PCBP2 PRRC2C RPS13 COL5A2
CTNNA1 RPS11 PKM RPL23 TAX1BP1 APLP2 TNFRSF10B SCARB2 SEC61G SRRM2 YWHAG SMCHD1 OAZ1 RSAD2 CTNNB1 SEPTIN7 GLS2 CENPF MCL1 AFDN NAP1L1 PDE8A DEK YWHAZ MAP4K5

Gene list: Belumosudil (mesylate)_SW 1088
Belumosudil (mesylate) perturbation in SW 1088 cell line (Tahoe Therapeutics)
